# Compared Matched Fallopian Tubes GSE137238 1

Organism: Homo sapiens
Source: Enrichr library RNAseq Automatic GEO Signatures Human
Set type: genes differentially expressed between conditions of a GEO RNA-seq study

Up-regulated or higher (250):
AARD, ABCC1, ABHD11, ABHD17C, ACP1, ACTMAP, ACY1, ADM2, AHCY, AK2, ALDH18A1, ANKLE2, AP1S1, APEX1, AREL1, ARHGEF5, ARNT2, ASS1, ATAT1, ATIC, ATP6V1C2, ATP6V1G1, BAIAP2L1, BCL2L1, BMAL2,
BRI3BP, C1orf210, CADM4, CASP6, CAVIN4, CBLC, CBX3, CCDC120, CCNJL, CDC25C, CDC45, CDCP1, CDH1, CDHR1, CDK16, CDKN2A, CDKN2B, CHPF2, CILP2, CLEC18B, COL10A1, COL11A1, COPG1, CRYBG2, CTD-3214H19.4,
CTHRC1, CTSV, CUL7, CYRIB, DARS2, DBNDD1, DCAF13, DENR, DHRS2, DHX37, DNAH14, DPF3, DSP, DTX4, ECE2, EFNA4, EIF2AK1, ELK1, EME1, ENO1, ESM1, ESRP1, ESRP2, EXT1, FABP5,
FANCA, FASTKD1, FBN3, FHDC1, FHIT, FNDC10, FZD5, GALE, GALNT5, GARS1, GCNT1, GINS4, GLDC, GNPNAT1, GPC2, GPR63, GRAMD1A, GRB14, GRB7, GTF2IRD1, H2AC25, HACD2, HACD3, HAPLN1, HMGA2,
HOOK1, HUS1, IGFBP2, ILF2, IP6K2, IVNS1ABP, KCNK5, KCNN1, KCNS1, KCNT1, KDF1, KIF5C, KLC3, KNL1, KNOP1, LACTB2, LAMA1, LAMB3, LAPTM4B, LIMK1, LMO7, LRATD2, LRRC59, LRRC8D, LSR,
LYPLA1, MACROH2A1, MAP3K9, MAPK13, MARCKSL1, MCM4, MEST, MEX3A, MGME1, MIMS2, MNMIP1, MROH1, MRPL15, MSL3B, MTFP1, MTHFD1L, MYCN, MYO10, MYO19, NELFCD, NETO2, NFE2L3, NIPSNAP1, NLN, NME1,
NONO, NR5A1, NRCAM, NREP, NSG1, NUDT15, NUP210, OGDHL, OSBP2, OTUB2, PABPC1L, PAFAH1B2, PAICS, PAK6, PCK2, PERP, PFKFB4, PGK1, PGM1, PKM, PLA2G12A, PLEKHG6, PLPP6, PMM2, PNKD,
POLQ, PPIF, PRELID3B, PRSS8, PTPRJ, PYCR1, RAB43, RABGGTB, RAP1GAP, RASAL1, RCC1, RCC2, RMI2, ROBO2, RP11-423H2.1, RP11-55J15.2, RPSAP52, RRBP1, RTKN, RTKN2, SACK1G, SBK1, SCD, SEC23B, SEL1L3,
SELENOI, SEPTIN3, SFN, SFXN1, SHMT2, SHTN1, SLC25A13, SLC25A22, SLC35B2, SLC35F3, SLC4A11, SLC8B1, SLC9A7, SMARCC1, SMS, SOX4, SPECC1, SPINT1, SQLE, SRD5A1, SRPK1, SRSF9, STC2, STX3, SULT4A1,
SYT17, TARS1, TBC1D2, THOC3, TIGD2, TIMCC, TMEM132A, TMEM209, TMEM33, TMEM63C, TNS3, TRIM14, TUBA1C, TUBB3, TYMS, UBASH3B, UHRF1, UNG, VDAC1, ZDHHC16, ZDHHC23, ZDHHC9, ZNF146, ZNF365, ZWINT

Down-regulated or lower (250):
RHOJ, DPT, DACT3, TSPAN2, CNTFR, RBM24, C11orf96, PDE5A, NFASC, AGT, CCL19, ABCC8, SAMD11, TAL1, FAM110D, ACKR4, INPP5A, FGF2, PRRT2, IGFBP5, AOC3, TCF23, ADAMTSL4, MAOA, LDB2,
CBLN4, BOC, JAM2, AGTR2, LMOD1, SFRP4, ANGPTL1, ASB2, ATP8B4, BCHE, ARHGEF15, LCNL1, EDNRA, HSPB6, RXRG, SGCA, SRL, TSKS, KCNN3, DIPK2B, GIMAP1, CPNE5, PTGDS, SOX10, FXYD1,
ADRB2, PDLIM3, CCDC69, CNN1, TBX1, KIAA1755, ADRA1D, NFIA, HAPLN2, FOXP2, PAGE4, HOXC8, SMTN, FLNA, FMO2, GIMAP6, TCEAL6, CCDC80, SLC24A3, MAMDC2, HOXC6, MGP, AC013461.1, ZDHHC11B, MEOX2,
FHL1, ADH1B, NRN1, TRDN, WSCD2, ATP1B2, SLC2A4, ABCA10, RAB44, CCL14, LDB3, HDC, ITGA7, CTSK, SPARCL1, ARHGAP10, TAGLN, PTGFR, ASPA, PRRX1, REM1, C1QTNF2, CBX7, ATP1A2, CAV1,
PHYHIP, RTN1, VEGFD, PCDHB7, EBF1, APOD, PGM5, PDE1B, SYNM, AQP1, ADGRG4, OSR2, CDH19, DIXDC1, GIMAP8, RASL12, PRKCB, DEFB124, GATA5, FGF7, MASP1, TIPE3, CMTM5, CES1, GFRA1,
IL33, FLNC, CCL21, PIK3C2G, PDLIM7, PLN, CLEC1A, CABP1, RERGL, CLIC2, SVEP1, DIO3, KCNMB1, SORBS1, RASGRP2, IL16, C16orf89, GSTM5, THRA, CYP1B1, PI16, ASPN, FMO3, LGI4, PPP1R12B,
MRGPRF, LCN6, ACTA2, TPSAB1, ADH1C, GRID1, PAPPA, OMD, RGMA, PDE2A, ADAMTSL1, SOCS2, NES, TPPP, LRFN5, MYLK, ITM2A, VIP, EMCN, CD34, RFX2, SERPINF1, ZCCHC24, ACVRL1, CTD-2104P17.1,
CASQ2, SHC3, SLITRK3, GATA2, REEP1, RNASE4, GIMAP4, MS4A2, GRIA2, SOD3, TIE1, MYOC, ACTG2, CCL15-CCL14, MYH11, LRRC17, TTLL7, MYCT1, PPM1K, TMEM273, A2M, HSD17B6, ADRB3, PHF24, ANKRD29,
ADAM33, NDRG2, OLFML3, CSRP1, TMEM119, DES, ECM1, FABP4, JPH2, GLT1D1, GASK1A, GIMAP5, GIMAP7, MSC, CCN5, CYP4F12, CD248, ADCY4, PODN, OGN, ALDH1A2, MAGEH1, STEAP4, CMA1, FHL5,
ANGPTL7, CPA3, C16orf54, OPCML, ADAMTSL5, PTGER4, MFAP4, FOXC2, TGFB1I1, NGFR, AXL, CAVIN2, ABCD2, FAIM2, RIPOR3, CAMK2A, PLIN4, PAMR1, TIMP3, KANK3, COL21A1, HSPB7, LGI2, KLF2, ENPP2

Study: GSE137238
